Silenced gene: AGO3
Species: Homo sapiens
Database: CM4AI KOLF21J CRISPRi Gene Perturbation Atlas, Harmonizome

Up-regulated genes (221):
ABCA10 ABCD1 ADH1A ADH6 AGAP2 AKR1B15 AKR7L ALDOC ALKBH8 AMN AMPH ANGPTL6 ANKRD53 ANXA13 ARHGAP28 ARMH2 ARRDC5 ASNS ATOH8 AVPR1B AZGP1 BDKRB2 BEST4 BLNK BPNT1
BSND BSX BTBD19 C11orf71 C19orf67 C1orf105 CACNA2D1 CALCA CCDC154 CCNI2 CCR3 CD180 CD276 CD44 CD68 CD86 CD8B CDC37 CDK15 CELF3 CEP76 CFAP107 CFAP184 CH25H CHODL
CIMAP1B CLDN12 CLDN9 CLEC18C COBL CPO CSNK2A2IP CTRB1 CTSS DCTN6 DMP1 DNAJC22 DNAJC5G ECM1 EDN2 EIF3I ENTREP1 EPHB3 ERVMER34-1 EXOC3L4 FABP12 FAM186A FBXO47 FBXW8 FER1L6
FGL1 FITM1 FOXS1 GABRR2 GAGE10 GASK1A GCNT1 GGTA1 GMFG GPC1 GRINA GRP GRTP1 HABP2 HLF HMGB4 HS3ST3A1 IBSP IFIT1B ISM2 ITGBL1 IYD KCNK7 KIAA1210 KLHL27
KLK15 LIPH LORICRIN LRCOL1 LRRC32 LRRC38 LRTM3 LY6G6D MAEA MAGEA2B MAGED4B MAMDC4 MAN2A2 MB MCHR2 MEIKIN METAP2 MND1 MPIG6B MPL MPP4 MS4A6E MTUS1 MUC20 MUCL1
MYH7 NBPF8 NFAM1 NOS1 NPIPB8 NPIPB9 NR1I3 NUTM2A NUTM2D NYAP2 OOSP3 OPN5 OR10A6 OR2AJ1 OR3A1 OR52E6 OR5AU1 OTOP2 P2RX3 PAH PAX7 PCDH7 PCDHAC2 PCDHGA11 PCDHGB4
PDIA2 PEAR1 PIMREG PIRT PLA2G5 PLEKHG7 POU3F2 PPEF2 PRB4 PRCD PRDM12 PRDM13 PROZ PRPH PRR4 PRSS41 PRSS50 PTH2 RBM41 REC114 ROBO4 RTP3 SCNN1B SCRG1 SEPTIN12
SERPINA11 SERPINA2 SERPINB11 SFMBT2 SFTPB SH3D19 SIRPB2 SKOR2 SLC10A6 SLC22A13 SLC22A16 SLC30A2 SLC31A2 SLC45A2 SLC4A1 SLITRK1 SPAM1 SPANXD SPATA6L SPP2 SSX5 SYN3 TBC1D16 TBXAS1 TCERG1L
TCP11X1 TEX101 TEX48 TH TPCN2 TPRX1 TRIM15 TRIM50 TRIM55 TTI2 TXNDC8 USP26 WBP1L WNT8B ZCCHC12 ZNF136 ZNF284 ZNF431 ZNF726 ZNF831 ZPLD1
